CCDC59
Homo sapiens, Harmonizome dataset CM4AI KOLF21J CRISPRi Gene Perturbation Atlas

coiled-coil domain containing 59.  (NCBI Entrez Gene Database, 29080)

Set type: gene perturbation
Association: gene-gene perturbation associations by differential expression of gene A following perturbation of gene B
Measurement: gene expression by RNA-seq

Increased expression (206):
COL19A1, RXFP2, IL22RA1, PLIN4, PGAM2, HORMAD2, RUNDC3B, DEGS2, ZBTB42, SH2D7, SLC26A3, SLC26A8, TPBGL, GPR75, SIX1, COL4A3, FAM187B, FOLR1, CD7, SOX7, RASL10A, SHC2, OSBPL7, ADAMTSL2, OXTR,
PRODH, C1orf141, OR1L6, CBY3, GMNC, SHD, HEPHL1, SLC9C2, TNIP3, CSTL1, ASB12, ASB10, ADH1A, RPE65, SFXN3, NAGS, PLXNB2, FLI1, SLC37A2, CIMIP7, TRPC7, ZG16, SIM1, HEY1, PLCZ1,
LMNTD2, IFIT1B, NHLH1, TSPAN1, PNLIPRP2, GOLGA6L7, CSP2, LOC124906010, MDFIC2, H3C13, CFAP299, KASH5, DEPP1, H3-5, H2BC1, PARVG, NDP, MSX2, CALCA, OR8D4, DSG1, KRABD1, ZFP28, IFIT2, OR2A7,
ELAVL4, STYK1, S1PR5, MS4A5, CNTN5, HAL, PLEK2, STARD6, BLNK, GTSF1, LECT2, C1QTNF2, AKAP1, ENTPD8, NGB, KCNC2, SIRPG, CIDEA, MSRA, ECM1, CAPSL, DBX2, C9orf57, LPAR5, ERP27,
SPHKAP, SLC7A4, XIRP2, ADGRD1, BCL2L15, PPEF2, FOXP2, KRTAP5-11, SNX31, IL36R, C16orf78, CD53, PCDHGA2, WFDC1, SLC7A9, VWA3B, BCO1, PF4, HSPA1L, VNN1, RAD51AP2, CST7, CLIC6, CLC, KLK11,
KCNJ10, C10orf90, R3HDML, TTC24, PSD2, KIAA1755, RBP4, DRC1, UPP2, CHRNA10, EVI2A, FAM110D, NPM2, STK31, TMC2, GOLGA8K, SULT6B1, MS4A12, NLRP7, EOMES, TMEM86A, MAPK8IP2, OR2H2, CD27, MFNG,
CCNI2, SLC25A34, TNS2, ANGPTL3, GREM1, LRRN4, CCNA1, TMEM45A, MEF2C, RNF170, PSMB9, PPARG, STK26, TTC5, SRRM2, SUSD1, ATP2B4, SRP9, ACHE, PPP4C, EPHA10, RTL8C, LARP7, NIPA1, GPX4,
RPS7, TCN2, NIP7, ATXN10, TUSC1, TOR1B, TTC4, SYBU, ADCY3, NLE1, SCML2, HERPUD1, RP9, ISOC2, PDCD6IP, RAB13, CDK2AP2, G6PC3, TRIM45, MRC2, NDUFA13, METTL8, BNIP1, CIPC, ARHGAP39,
PRKAR1B, SNAP23, MTG2, CFDP1, THAP5, SLC39A7

Decreased expression (117):
- HFE (homeostatic iron regulator)
- PGAP3 (post-GPI attachment to proteins phospholipase 3)
- DYRK1A (dual specificity tyrosine phosphorylation regulated kinase 1A)
- IFT38 (intraflagellar transport 38)
- FICD (FIC domain protein adenylyltransferase)
- NCAPD2 (non-SMC condensin I complex subunit D2)
- SYT10 (synaptotagmin 10)
- RAPGEF5 (Rap guanine nucleotide exchange factor 5)
- SPIN2A (spindlin family member 2A)
- LAMB2 (laminin subunit beta 2)
- FHIP1B (FHF complex subunit HOOK interacting protein 1B)
- C19orf18 (chromosome 19 open reading frame 18)
- CBL (Cbl proto-oncogene)
- PAOX (polyamine oxidase)
- WFDC3 (WAP four-disulfide core domain 3)
- PALB2 (partner and localizer of BRCA2)
- ZBTB6 (zinc finger and BTB domain containing 6)
- DCAF4 (DDB1 and CUL4 associated factor 4)
- NOL3 (nucleolar protein 3)
- EFNA1 (ephrin A1)
- TMEM171 (transmembrane protein 171)
- SLC5A12 (solute carrier family 5 member 12)
- TP53TG5 (TP53 target 5)
- CUBN (cubilin)
- LGR5 (leucine rich repeat containing G protein-coupled receptor 5)
- REM2 (RRAD and GEM like GTPase 2)
- MANEAL (mannosidase endo-alpha like)
- B3GNT4 (UDP-GlcNAc:betaGal beta-1,3-N-acetylglucosaminyltransferase 4)
- CORO6 (coronin 6)
- TRPC6 (transient receptor potential cation channel subfamily C member 6)
- DDIT4L (DNA damage inducible transcript 4 like)
- ITPRID1 (ITPR interacting domain containing 1)
- ETFBKMT (electron transfer flavoprotein subunit beta lysine methyltransferase)
- AHNAK2 (AHNAK nucleoprotein 2)
- GBGT1 (globoside alpha-1,3-N-acetylgalactosaminyltransferase 1 (FORS blood group))
- GRID1 (glutamate ionotropic receptor delta type subunit 1)
- DDTL (D-dopachrome tautomerase like)
- ZSWIM3 (zinc finger SWIM-type containing 3)
- TLE2 (TLE family member 2, transcriptional corepressor)
- PPP2R5B (protein phosphatase 2 regulatory subunit B'beta)
- ARHGDIB (Rho GDP dissociation inhibitor beta)
- KLHL34 (kelch like family member 34)
- CRYAB (crystallin alpha B)
- PDE6G (phosphodiesterase 6G)
- ADAMTS5 (ADAM metallopeptidase with thrombospondin type 1 motif 5)
- ACOT6 (acyl-CoA thioesterase 6)
- FLACC1 (flagellum associated containing coiled-coil domains 1)
- NKD2 (NKD inhibitor of Wnt signaling pathway 2)
- SOST (sclerostin)
- SLC8A3 (solute carrier family 8 member A3)
- IQUB (IQ motif and ubiquitin domain containing)
- CSPG5 (chondroitin sulfate proteoglycan 5)
- WFIKKN1 (WAP, follistatin/kazal, immunoglobulin, kunitz and netrin domain containing 1)
- HERC3 (HECT and RLD domain containing E3 ubiquitin protein ligase 3)
- RRH (retinal pigment epithelium-derived rhodopsin homolog)
- INSC (INSC spindle orientation adaptor protein)
- SLC47A1 (solute carrier family 47 member 1)
- SLC6A11 (solute carrier family 6 member 11)
- VWF (von Willebrand factor)
- GNMT (glycine N-methyltransferase)
- TMEM45B (transmembrane protein 45B)
- SGK2 (serum/glucocorticoid regulated kinase 2)
- TDRD12 (tudor domain containing 12)
- SYT3 (synaptotagmin 3)
- SLC34A2 (solute carrier family 34 member 2)
- SCAPER (S-phase cyclin A associated protein in the ER)
- PSMD1 (proteasome 26S subunit, non-ATPase 1)
- INPP5K (inositol polyphosphate-5-phosphatase K)
- LETMD1 (LETM1 domain containing 1)
- SPATA2 (spermatogenesis associated 2)
- ZBED8L (ZBED8 like)
- ARPP19 (cAMP regulated phosphoprotein 19)
- RBL2 (RB transcriptional corepressor like 2)
- SLCO3A1 (solute carrier organic anion transporter family member 3A1)
- NR2F6 (nuclear receptor subfamily 2 group F member 6)
- PRDM14 (PR/SET domain 14)
- NSRP1 (nuclear speckle splicing regulatory protein 1)
- NR1H2 (nuclear receptor subfamily 1 group H member 2)
- DMGDH (dimethylglycine dehydrogenase)
- H2BC18 (H2B clustered histone 18)
- NECAB3 (N-terminal EF-hand calcium binding protein 3)
- TDRKH (tudor and KH domain containing)
- TMEM42 (transmembrane protein 42)
- KCMF1 (potassium channel modulatory factor 1)
- SERPINE2 (serpin family E member 2)
- NDUFS7 (NADH:ubiquinone oxidoreductase core subunit S7)
- U2SURP (U2 snRNP associated SURP domain containing)
- IGSF3 (immunoglobulin superfamily member 3)
- POLQ (DNA polymerase theta)
- RND1 (Rho family GTPase 1)
- LPAR6 (lysophosphatidic acid receptor 6)
- LY6G5B (lymphocyte antigen 6 family member G5B)
- SNX22 (sorting nexin 22)
- H4C4 (H4 clustered histone 4)
- FLNB (filamin B)
- GAK (cyclin G associated kinase)
- ECRG4 (ECRG4 augurin precursor)
- TADA2B (transcriptional adaptor 2B)
- BCOR (BCL6 corepressor)
- TUBB6 (tubulin beta 6 class V)
- CDC42EP1 (CDC42 effector protein 1)
- CD247 (CD247 molecule)
- DPY19L2 (dpy-19 like 2)
- REXO5 (RNA exonuclease 5)
- FGF1 (fibroblast growth factor 1)
- PAFAH1B1 (platelet activating factor acetylhydrolase 1b regulatory subunit 1)
- ARHGAP45 (Rho GTPase activating protein 45)
- HNF4G (hepatocyte nuclear factor 4 gamma)
- ZSWIM1 (zinc finger SWIM-type containing 1)
- ZFYVE1 (zinc finger FYVE-type containing 1)
- FAM3A (FAM3 metabolism regulating signaling molecule A)
- TAFAZZIN (tafazzin, phospholipid-lysophospholipid transacylase)
- PTCD3 (pentatricopeptide repeat domain 3)
- RILPL1 (Rab interacting lysosomal protein like 1)
- LGI4 (leucine rich repeat LGI family member 4)
- CAAP1 (caspase activity and apoptosis inhibitor 1)
- C8orf82 (chromosome 8 open reading frame 82)
